NDUFB10
Homo sapiens, Harmonizome dataset LINCS L1000 CMAP CRISPR Knockout Consensus Signatures

NADH dehydrogenase (ubiquinone) 1 beta subcomplex, 10, 22kDa.  (NCBI Entrez Gene Database, 4716)

Link: https://ncbi.nlm.nih.gov/gene/4716
Set type: gene perturbation
Association: gene-gene associations by differential expression of gene A following perturbation of gene B
Measurement: gene expression by L1000 assay

Increased expression (249):
PCNA, S100P, GRB7, SRGN, CYP1B1, VCAM1, CKS2, CCL5, WT1, ADIRF, CD40, LUM, STEAP1, PLAAT4, FGFR2, GINS1, ADGRG2, DYNLT1, CXCL13, STK10, AGTR1, CCND2, C1orf54, ABCC4, DEGS1,
CYBB, NPY1R, BPHL, PIN1, ARNT2, GUK1, SCAND1, POMZP3, RRM2, SNRPG, PUDP, NKG7, COX7B, DYNLT3, QPCT, GSTO1, KLRB1, PDZK1IP1, CXCL9, TFPI2, SNRPB, ACP5, ATP5MJ, KMO, MMD,
ENPEP, H2AC6, NPRL2, NR4A2, KRT7, TMEM14B, JUP, CA2, DNAJC12, MGAM, EVI2A, MOSPD1, H1-2, ATF3, IDH3B, LSM2, SNHG32, ISG15, NPM3, PLGRKT, UXT, ITM2A, FTH1, RNF167, CTSK,
BIRC3, MRPL57, GPX1, CNIH4, IL10RA, TP53TG1, RARRES1, BCHE, CAV2, SCGB1D2, CD48, PSMD10, EAPP, PHTF2, PYCARD, NVL, NPL, XCL1, GPR137B, TESC, PRDX2, AHSP, CFB, CNIH1, DNAJC15,
MUC16, SAT1, LARS1, RAMP1, RNF125, LPAR6, CCNB1IP1, H2BC5, BTG3, NSL1, NPIPB3, PTGER3, GZMA, REEP5, TMEM223, DDRGK1, HOPX, CCNE2, COXFA4, CDCA4, GNG11, NQO2, GMPR, SNAI2, GZMK,
SF3B5, SAMSN1, DMTF1, CSTA, CYTL1, CXCL10, SNRPB2, NDUFB7, MUC5AC, GNLY, HBD, NTS, CD52, FKBP4, TMEM134, GABARAPL1, ISYNA1, NSDHL, ADRA2A, ATP8B1, MPO, NDUFB2, ZNF160, BCL2A1, ATP6AP2,
PDE10A, SMARCD3, CST7, IFT20, HMGB3, TMEM165, HOMER3, TSPAN15, GCH1, CYP24A1, SST, PDE1A, ELF3, BET1, PFDN4, NDN, CREM, SEMA3F, DPM1, ATP5MF, BIRC2, SURF1, SLC25A16, EIF5A, NNMT,
DERL2, SMC1A, HAL, KCNJ16, C7, MEST, CLEC7A, MSMB, GTF2H5, PRPF4, CALML5, IFI6, CHMP5, DES, CITED2, SIRT5, MLF1, ITGB1BP1, SLC7A7, HMGN4, NXT1, TRAF4, ZNF267, RPS27L, HMGB2,
HSPA6, CTSW, LYZ, RAB32, SDC4, LYPLA1, ITPA, GTF2B, YPEL5, SLC35F2, BCAP31, RBM38, POLB, SAR1B, NR0B1, NLRP2, PPP2R3C, HOXD3, DSE, FXYD3, EXT1, GPR65, MIR22HG, MCUB, PTGES,
BLVRB, ELF4, ZNF443, LYPD1, PIK3CD, SLC38A2, ODC1, RNF5, PGK1, DCN, ORC4, MRS2, LBH, KANSL2, TNFAIP2, CTH, ALG5, TBC1D15, P4HA1, S100A13, ZNF329, GTPBP8, PARK7, SELENOF

Decreased expression (250):
SIRT3, ABLIM1, GNAS, CCN2, CTSZ, PBX3, TCF4, SDC2, GLUL, LMO3, MAP7, ADM, NCOR2, PROM1, EXPH5, SEL1L3, SEC14L1, SLC7A1, TENT5A, NID1, APLP2, KDM5D, H1-0, KIF5B, DKK1,
GAB2, CBX1, UBE2J1, ZMIZ1, PEG10, S100A10, PPL, SLC26A2, CEACAM5, TNS3, TSPAN7, AHCYL1, PAK1, EIF1AY, STC1, MSX1, KMT2A, RUBCNL, TIMP3, RTN4, NRCAM, RBMS1, ELP1, CREB3L2, RNH1,
SPOCK1, MET, VLDLR, OXA1L, AHNAK, ZFP36L2, WNK1, TARBP1, HEY1, PCOLCE, TCTA, BEX1, RUNX1, EMP2, DEPP1, FNDC3B, CADM1, SOX11, BAALC, IGFBP5, SERTAD2, NAV2, LEF1, SLC7A11, TNNC1,
GSE1, EPB41L4B, GPC3, RHOBTB3, EIF4G1, EMP1, TPD52, BMP7, SLC35D1, DST, CELF2, RUFY3, FOXN3, TAOK3, ACTB, SIPA1L1, LAMB3, EXOC5, MGLL, KTN1, MEN1, ODAM, AUTS2, POU2AF1, MEF2C,
DNMBP, ZIC1, YWHAH, ATP9A, UBR5, MSL1, IMPA2, TSC22D1, ID3, CCT5, DDX3Y, FKBP5, SLC2A5, PTPRK, C4BPA, CH25H, HTATSF1, IL13RA2, FRS2, NIPBL, SRSF1, PRKCA, CA12, PPP2R5E, PGGHG,
EGFR, SELENOP, IFT57, SYNE3, RANBP2, MEX3D, RHOB, EIF6, MAOB, ADAM19, GOLIM4, REPIN1, ALAS1, LIMCH1, AP2A2, TSPAN5, SLC5A6, MTUS1, FGF9, PTCH1, UCHL1, FASN, IGFBP6, TUBB3, MYB,
TBC1D1, SPIN1, RIMS3, PLD3, TRPS1, CLNS1A, MAP3K5, LGR5, PCDH9, GATM, EIF5B, COL4A1, F12, USP6NL, ALCAM, WEE1, SLC7A6, HNMT, CHST2, SOX9, SLC38A1, SMAGP, SERPINA3, SYNM, NDRG1,
TTC39A, MAN2A1, IGFBP2, ZEB1, AEBP1, ACLY, CS, AFTPH, TCF12, ETS2, HACD3, PLS1, MYO5C, ARID1A, AKAP1, ADGRA3, PWP1, AOC1, PPIG, SRPX, PALLD, SCD, CHPT1, SPRY4, FBXW7,
DIRAS3, MARCHF6, FGFBP1, APBB2, MTMR11, NBPF10, NDFIP1, SERPING1, DIO2, EDEM1, SPINK2, ASAP2, CRYBG1, TRPM4, SPRY2, SEC62, SPATA20, GOLGA8H, KLF7, PLK2, RCAN1, PRPF31, DRAM1, ASCL1, EIF4G3,
ZNF592, ZFHX4, PLPP3, PI3, SPRR2B, CSDE1, ADGRL2, CTNNA2, CD70, KPNB1, SPEN, LRRFIP1, CAPRIN1, TALDO1, NUCKS1, APOD, MAPK9, PCYOX1, CFTR, SPTBN1, PCOLCE2, PLA2G2A, RAD50, RAPGEF2, HIP1
